CPC003 PC3 6H-geldanamycin-10.0
Homo sapiens, Enrichr library LINCS L1000 Chem Pert

Set type: genes differentially expressed after treatment with a drug or compound
Resource: https://clue.io/

Up-regulated or higher (102):
ABHD2, ACO2, ACTN2, AKAP8L, AKAP9, ANGPT2, ANKRD12, AP2S1, ARHGEF6, ASPN, ASRGL1, ATP11B, ATP2B4, ATP2C1, AURKA, BCL6, BLNK, BLOC1S1, BSPRY, C11ORF48, C1orf56, C5, CAPZB, CCL25, CD81,
CDH3, CDHR1, CDV3, CEP97, CFAP410, CHD5, CHST5, CLN3, CNTN1, COQ8A, CRISP3, CRTAP, CRY2, CRYGB, DICER1, DLGAP1, DSG2, EML3, ENSA, EPAS1, ERLIN1, ETF1, FAM131B, FNBP1, FRS3,
GADD45A, GDI2, GID8, GLO1, GNRHR, HESX1, HNRNPF, HSD17B11, HSP90B1, HSPH1, IGHM, JUN, KCNMA1, KRT5, LINC00115, MAN2B1, MAPKAPK5-AS1, MAPRE3, MELK, MNAT1, NREP, OSER1, PHGDH, PLS1, PLSCR2,
PLXDC1, PLXNB1, PMVK, PODXL, POLG2, POLR3F, PPP1R14B, PTPRF, RAP2A, RFX1, RIMS2, RITA1, RPA2, SIKE1, SLC29A1, SLC30A10, SLC38A6, SNAPC3, SOD2, SPINK2, SPPL2B, SQLE, SRC, SRGN, SRPK3,
ZNF329, ZNF586

Down-regulated or lower (36):
APLNR, ARID5B, ATF1, ATP2B1, AZGP1, BLCAP, CLDN7, COL2A1, DDX27, ECPAS, EFCAB11, EIF5A, FAM149B1, HNRNPH3, HTR5A, HUS1, ID3, ID4, ITIH4, KCNAB1, KCND3, KIAA0319L, KIF18B, KRT31, LINC01565,
MAPRE2, NR4A3, OR2W1, TDRD3, TRIM23, VPS26C, ZRSR2, ZSCAN12, ZSCAN16, ZYX, ZZEF1
